Organism: Homo sapiens
Source: Harmonizome dataset Tahoe Therapeutics Tahoe 100M Perturbation Atlas
Set type: drug perturbation
Association: gene-drug perturbation associations by differential expression of gene following drug perturbation
Measurement: gene expression by RNA-seq

Increased expression (100):
- DCBLD2 (discoidin, CUB and LCCL domain containing 2)
- IGFBP3 (insulin like growth factor binding protein 3)
- TRIO (trio Rho guanine nucleotide exchange factor)
- ABCA1 (ATP binding cassette subfamily A member 1)
- DLG1 (discs large MAGUK scaffold protein 1)
- PODXL (podocalyxin like)
- FLNB (filamin B)
- CDH13 (cadherin 13)
- KLF7 (KLF transcription factor 7)
- VIM (vimentin)
- CD44 (CD44 molecule (IN blood group))
- GAPDH (glyceraldehyde-3-phosphate dehydrogenase)
- EGFR (epidermal growth factor receptor)
- RUNX1 (RUNX family transcription factor 1)
- KCNMA1 (potassium calcium-activated channel subfamily M alpha 1)
- ELL2 (elongation factor for RNA polymerase II 2)
- SLC39A11 (solute carrier family 39 member 11)
- PLOD2 (procollagen-lysine,2-oxoglutarate 5-dioxygenase 2)
- LOX (lysyl oxidase)
- SEPTIN9 (septin 9)
- ERRFI1 (ERBB receptor feedback inhibitor 1)
- TPM3 (tropomyosin 3)
- NDRG1 (N-myc downstream regulated 1)
- EFNA5 (ephrin A5)
- MYADM (myeloid associated differentiation marker)
- BHLHE40 (basic helix-loop-helix family member e40)
- GBE1 (1,4-alpha-glucan branching enzyme 1)
- COL5A1 (collagen type V alpha 1 chain)
- SIPA1L3 (signal induced proliferation associated 1 like 3)
- PALM2AKAP2 (PALM2 and AKAP2 fusion)
- FN1 (fibronectin 1)
- DCLK2 (doublecortin like kinase 2)
- ANXA5 (annexin A5)
- AKAP12 (A-kinase anchoring protein 12)
- P4HA1 (prolyl 4-hydroxylase subunit alpha 1)
- ZNF292 (zinc finger protein 292)
- HSP90AB1 (heat shock protein 90 alpha family class B member 1)
- UAP1 (UDP-N-acetylglucosamine pyrophosphorylase 1)
- ITGA2 (integrin subunit alpha 2)
- CEP170 (centrosomal protein 170)
- SYTL3 (synaptotagmin like 3)
- CACNA2D3 (calcium voltage-gated channel auxiliary subunit alpha2delta 3)
- MYOF (myoferlin)
- PTPN14 (protein tyrosine phosphatase non-receptor type 14)
- ZEB1 (zinc finger E-box binding homeobox 1)
- ITGA3 (integrin subunit alpha 3)
- NFE2L1 (NFE2 like bZIP transcription factor 1)
- RHOBTB3 (Rho related BTB domain containing 3)
- CD109 (CD109 molecule)
- TFPI (tissue factor pathway inhibitor)
- PRKAG2 (protein kinase AMP-activated non-catalytic subunit gamma 2)
- SPARC (secreted protein acidic and cysteine rich)
- RAI1 (retinoic acid induced 1)
- SMYD3 (SET and MYND domain containing 3)
- SERPINE1 (serpin family E member 1)
- P4HB (prolyl 4-hydroxylase subunit beta)
- AGPAT5 (1-acylglycerol-3-phosphate O-acyltransferase 5)
- SEPTIN7 (septin 7)
- CD99 (CD99 molecule (Xg blood group))
- BNIP3L (BCL2 interacting protein 3 like)
- DST (dystonin)
- LRRFIP1 (LRR binding FLII interacting protein 1)
- YEATS2 (YEATS domain containing 2)
- NAV1 (neuron navigator 1)
- SETD5 (SET domain containing 5)
- MB21D2 (Mab-21 domain containing 2)
- ADAM9 (ADAM metallopeptidase domain 9)
- AXL (AXL receptor tyrosine kinase)
- USP34 (ubiquitin specific peptidase 34)
- HDAC9 (histone deacetylase 9)
- ANKIB1 (ankyrin repeat and IBR domain containing 1)
- BACE2 (beta-secretase 2)
- PDIA3 (protein disulfide isomerase family A member 3)
- PKM (pyruvate kinase M1/2)
- ZNF148 (zinc finger protein 148)
- HIVEP2 (HIVEP zinc finger 2)
- PTPN12 (protein tyrosine phosphatase non-receptor type 12)
- SLC38A1 (solute carrier family 38 member 1)
- S100A10 (S100 calcium binding protein A10)
- MKI67 (marker of proliferation Ki-67)
- AFF4 (ALF transcription elongation factor 4)
- DOCK5 (dedicator of cytokinesis 5)
- DPYSL2 (dihydropyrimidinase like 2)
- PFKP (phosphofructokinase, platelet)
- ANXA2 (annexin A2)
- SMC4 (structural maintenance of chromosomes 4)
- RTN4 (reticulon 4)
- LIMCH1 (LIM and calponin homology domains 1)
- RIPK1 (receptor interacting serine/threonine kinase 1)
- ESYT2 (extended synaptotagmin 2)
- LAMC1 (laminin subunit gamma 1)
- HELZ (helicase with zinc finger)
- PBX3 (PBX homeobox 3)
- BCL2L1 (BCL2 like 1)
- ANKRD11 (ankyrin repeat domain 11)
- MSN (moesin)
- PDIA6 (protein disulfide isomerase family A member 6)
- KMT2E (lysine methyltransferase 2E (inactive))
- AFF3 (ALF transcription elongation factor 3)
- ABCC4 (ATP binding cassette subfamily C member 4 (PEL blood group))

Decreased expression (100):
TMSB10, FBN1, ZC3HAV1, TPT1, HSPA5, SOD2, AHNAK, ACTG1, VCL, INTS6, COL8A1, LMNA, SCD, IFIT2, PTMA, SEMA5A, COL1A2, SQSTM1, RPS24, POTEF, SP100, RPL23, IFIH1, HLA-B, RPL35A,
IFIT3, RIGI, SEC61G, MAP4K4, FRMD5, ZBTB20, SERPINE2, RPL28, COL5A2, HSPB1, HNRNPH1, HLA-C, UBC, TRA2A, KDM4B, CAVIN1, NAP1L1, RPL19, RPS19, COL1A1, RPS6KC1, EIF1, RPS27A, CD81, ABL2,
RPL9, MYL12B, JAZF1, EIF4A1, WNT2B, GPC6, RPL34, MX2, RPS8, AEBP2, RPS21, TMEM158, RPL11, FBXO11, ZFP36L1, ISG15, SPDYA, MT1X, SDK1, ENO2, RPS3, ARL15, ANKRD10, MARCKS, RPL26,
RPL32, COL6A1, CUX1, TMEM263, TPST1, RPS11, MYL12A, KCNQ5, KDM3A, LINGO2, DNAJA1, KRT81, FUS, DDR2, WTAP, IFITM3, RAB3GAP1, FBXL7, NLK, SLC39A14, MT2A, EDF1, FTL, RPS14, RPL31

Set: Thymol_A-172
Thymol perturbation in A-172 cell line (Tahoe Therapeutics)
